MNITMT
Homo sapiens, Enrichr library LINCS L1000 Chem Pert Consensus Sigs

Set type: genes differentially expressed after treatment with a drug or compound
Resource: https://maayanlab.cloud/sigcom-lincs/#/Download

Up-regulated or higher (243):
ACD, ACTB, ADAM8, AHNAK, AK4, AKAP8, AKR1B1, ALB, ALDH1L1, ALDH4A1, ALDH8A1, ALG8, ANXA6, AP1S1, APOB, ARG1, ARHGAP22, ARHGAP32, ARMCX1, ARMCX2, ARNT2, ASS1, ATP10D, ATP1A1, ATP5MG,
ATRX, BAX, BDH1, BEX3, BHMT, BHMT2, C9, CASP2, CBR1, CBX3, CD34, CEBPA, CFH, CFHR4, CHST1, CIRBP, CLNS1A, CORO2B, CPS1, CRABP1, CRK, CRP, CRYBG1, CSGALNACT1, CTAGE9,
CTPS1, CUL1, CYP2A6, CYP2C9, CYREN, DACT1, DCT, DDX5, DENND1B, DEPP1, DLD, DLK1, DNMT3B, DNTT, DOK1, DSE, DSTYK, ECPAS, EDN3, EIF1AY, EIF2S3, EIF3D, EIF3E, EIF4B, EIF4H,
ENC1, ENO1, EOGT, ERAP2, ETNPPL, F2RL1, FBXO11, FERMT1, FGF9, FHL2, FKBP11, FSD1, FST, GAD1, GALNT14, GANAB, GAS2, GATA3, GBP2, GCLM, GDF3, GGH, GNB1, GOLGA3, GOLGA8H,
GOSR2, GPR143, GREB1, GSTA1, GUCY1B1, HABP2, HAL, HAUS2, HLA-B, HLA-C, HLA-F, HLA-G, HSD17B2, HSPA1A, HSPA8, IDH2, IFI16, IFITM1, IFITM2, IFITM3, IGF2BP3, IGFBP1, IL11, IL6R, IMPA2,
INAVA, INTS3, ITGB3, IVNS1ABP, KDM5D, KLHDC8A, KLHL21, KRT14, LOX, LPIN2, LSP1, LY6E, MAB21L1, MAEA, MAN1C1, MBL2, MCL1, MDFIC, MECOM, MED1, MICB, MRPS2, NANOG, NBPF10, NCOR2,
NEK3, NID2, NIT2, NONO, NOTCH2NLA, NPM1, NPTX2, NR1H2, NREP, NRXN2, OXA1L, P3H2, PAH, PAK1, PARP4, PCSK6, PDE2A, PDGFA, PHKA2, PIK3CD, PKIA, PLEKHB1, PLK2, PMM2, PNMA8A,
PPBP, PPP2R1B, PRDX4, PROM1, PSMB8, PTHLH, PTN, PVALB, RAC1, RAD23B, RBM3, REPS2, RGS3, RPS17, RTN2, RUNX1, RXYLT1, S100A2, SEC16A, SELL, SERPINC1, SH3TC1, SHMT1, SHROOM2, SLC25A6,
SLC39A14, SLC39A6, SNX10, SPATA20, SPHK1, SPIN1, SPINK2, SRPX2, STC1, STEAP3, STX3, SUMO3, SUV39H1, SYNJ2, TAGLN2, TF, TFAP2C, THAP12, TJP2, TKTL1, TMEM259, TNIP1, TNPO3, TOMM70, TSKU,
TSPAN5, TUBB, TYRP1, UBAP2L, UBE2Z, UBTF, UGT2B15, UGT2B4, USO1, VDAC1, VPS72, WDR1, XPO7, YTHDF1, ZNF124, ZNF160, ZNF512B, ZNF750

Down-regulated or lower (249):
ADAMDEC1, ADAMTS1, ADH1B, ALDH1A1, ALDH1A2, ALOX5, ANK2, ANXA1, ARHGEF3, ARID4B, ARPP19, ASRGL1, ATF3, ATP1A2, BANK1, BASP1, BEX1, BIK, BLVRB, BMI1, BTK, C5AR1, C7, CAPG, CAST,
CCL19, CCL5, CCNB1, CD14, CD19, CD79A, CDC42EP3, CDH17, CEACAM5, CENPU, CEP57, CETN2, CFD, CHAC1, CHMP4A, CHN1, CKB, CKS2, CLIC5, CNN1, COL1A2, COL3A1, COL5A2, COL6A3, COLEC12,
CPA3, CRIP1, CSF2RB, CSTA, CTSH, CTSK, CXCL13, CXCR4, CYBB, CYBRD1, CYP1B1, DCN, DDC, DES, DHCR24, DMXL2, DNAJB4, DNAJC12, DYNC2H1, EAF2, EMP2, EPB41L3, EPHX1, FABP4, FADS2,
FBLN1, FCER1G, FCGRT, FGF13, FILIP1L, FLRT3, FTH1, FUCA1, GAS1, GASK1B, GATA6, GEM, GGPS1, GJA1, GM2A, GNA11, GPD1L, GPM6A, GPR183, GPRC5A, GRIA2, HAT1, HBB, HEPH, HERPUD1,
HEY1, HGF, HLA-DMB, HMG20B, HOXB6, HPGD, HSPA2, ID4, IDI1, IER5, IQCK, IRF8, IRS1, IRS2, ITPRID2, KCTD12, KLHL24, KRT81, LAMP3, LCN2, LGALS2, LMO2, LMOD1, LTBP1, LTF,
LUM, LY86, LYPD1, LYZ, MALL, MAP2K2, MATN2, MCUB, MEIS1, METRN, MGP, MKNK2, MLF1, MMP12, MMP7, MMP9, MNDA, MS4A1, MSLN, MSMO1, MT1G, MXI1, MYOF, NDRG4, NEBL,
NME4, NPEPL1, NR2F1, NR2F6, NR4A1, NSDHL, NTS, NUPR1, NUSAP1, PAX5, PBX1, PCDH9, PCP4, PDE4D, PDGFD, PDLIM3, PDZRN3, PEG10, PENK, PHF1, PHYH, PITPNC1, PLBD1, PLN, PLSCR4,
PMP22, PNMA2, POLR2I, POSTN, POU2AF1, PPP1R3C, PTGDS, PTPRG, PTTG1, QPCT, RAB23, RAI2, RAMP1, RARRES1, REEP1, RGS1, RGS13, RNASE6, RND3, RNF103, RNH1, RTN1, RUBCNL, S100A12, S100A9,
S100P, SAMSN1, SAP30, SAT1, SCG2, SCGB1D2, SCNN1A, SLC35F2, SLC7A7, SLPI, SMAD6, SORD, SOX9, SPARCL1, SPON1, SPRY2, SRC, SSB, STUB1, STXBP2, SVIL, TBC1D8, TBC1D9, TCL1A, TFRC,
TGFBR2, TGIF1, TGM2, TIMM9, TIPARP, TLE4, TMC5, TMEM176B, TMOD1, TNFAIP8, TNNC1, TOX3, TPM2, TPSAB1, TPSB2, TXNDC9, TYROBP, UPK1B, VAT1, WSB1, WT1, ZFP36L1, ZNF423, ZSCAN18
